# HCV_human_CD8+ T-cells_GSE49954_microbe:28

Organism: Homo sapiens
Source: Enrichr library Microbe Perturbations from GEO
Set type: genes differentially expressed after infection
Resource: http://www.ncbi.nlm.nih.gov/geo/

Up-regulated or higher (314):
TRMT6, AGPAT4-IT1, CDC6, GPR55, ALPK2, RALGAPA1, SEPTIN7P9, SHCBP1, DLGAP5, HSPA1A, ITGA5, FRMD6, FCN1, THEMIS2, ERRFI1, FHL2, SLFN11, CXCL16, SMN2, OAS1, APOBEC3A, ZC2HC1B, RALGDS, RHOH, RGS16,
ZHX2, CPVL, CFAP210, MGC16384, NR4A3, PLD5, SNAPC1, TNFAIP6, TUBA4A, RYBP, ARPC1B, CCNH, SOD2, N4BP3, MAFF, CRIPT, TEDC1, ASAP1-IT1, IRF1, YIPF5, UBE2T, NCAPG, KDM5D, CSTA, CDH12,
S100A8, RELB, NFKB1, NUSAP1, MRPL42, PTGDS, PER2, ATP1B1, EPHA4, EEIG2, FKBP5, SPAG1, MIDEAS, ODAD4, NLRP2, MEIS2, CXCL8, GJB6, KDM6B, OASL, RANBP2, ZDHHC11, PLGLA, RRM2, BPGM,
GPR132, FFAR2, UHRF1, XCL2, ZNF165, SH3TC1, LOC100506762, FAM177A1, LY96, CCL4, HDGFL3, ADGRE5, ARG2, TTTY15, FAM174A, RC3H1, GFPT2, BCOR, SNHG32, CFAP20, PPIF, AQP9, RPS4Y1, ALMS1-IT1, LMNA,
SLC7A5, ZC3H12D, CTH, RPS26, TTC9C, NOCT, TAGLN2, GNAL, LOC100130744, YBX3, SERPINB2, WDR74, EIF1AY, RILPL2, NOD2, USP9Y, BRMS1L, MCAT, CRIP1, HSPH1, IER3, LDLR, BIRC3, CYSTM1, ELL2,
TP53INP2, MAPK8, PMEPA1, NBL1, NFKBIZ, DPY19L2, TOP1, ICOS, ZSCAN22, CYP1B1, NECTIN3, DNAI3, ZNF420, S100A12, INTS5, EREG, FAM149A, TRBV10-2, JAM3, CD300LF, TUBA3D, SPATC1L, CHKA, ZNF565, LOC202181,
LOC101928988, ANKRD20A5P, G0S2, SLA, RPA3, TCEAL4, MKI67, QPCT, IGSF6, SNHG17, BET1, NECTIN3-AS1, LOC285628, S100A9, USP32P2, PATL2, ARF4, HSPA1B, CXCR3, HCAR3, EGR2, ZSCAN16, HTRA4, PASK, HAT1,
LINGO2, PTTG1, IFNG, TREM1, CCDC144BP, DGKK, INSIG1, GBP1, GPR18, ANKRD20A11P, CKS2, IL1B, NINJ1, MGAM, PTGS2, IL21R, IL1RN, HBB, IFFO2, ZCCHC10, SYNGR3, RGS17, KRT10-AS1, VMP1, PPIL1,
PCNA, EZR, LOC100128737, CREM, SDHD, CCL3, TXLNGY, FBLN7, NIPSNAP3A, SPRYD4, CXCL13, MMP9, TIPARP, DTL, IFIT3, SLC12A7, ULBP2, ZNF184, MAD2L1, TRIP13, ACTR3C, MYDGF, RBBP8, SKI, HHAT,
ZWINT, ANKRD20A9P, VCAN, CXCL2, MAFB, CEP19, SELENOS, LYZ, MIR570HG, BST2, PBK, CRTAM, LAIR2, NUP37, ZNF331, RAPGEF2, PLAUR, SNHG15, CTDP1, EIF3C, TLR2, TTK, ANK3, PALLD, IFIT2,
SOX8, DUSP4, PRMT9, MNDA, SP4, PIM3, LOC100510495, ACOT7, SIRAL2, TGFBI, DTHD1, IWS1, C14orf119, ZNF780A, METRNL, WDR47, ANKRD20A2P, BRD7, CENPW, LOC100134317, ARHGEF10, MFSD6, CSF2RB, UTY, KIF18A,
LONRF2, RAD51C, TPPP, C5AR1, TNFSF9, PTX3, SKIL, CXCL3, TK1, PGAP1, TPRG1, C19orf48P, ATL1, SCML1, KIF15, USP36, TUBB2A, CDC20, NCF2, LOC729218, HBA1, TMEM255A, SDF2L1, FOXD1, IFI30,
AIM2, TYMP, AP5S1, DUSP10, FPR1, BCL2A1, SLC1A4, DDX3Y, TNF, NLRP3, LOC100506974, NIBAN1, FAHD1, SCML2

Down-regulated or lower (286):
AKR1C3, HHEX, WDR86-AS1, CTSH, IGKC, ATXN7L3B, IGHV4-31, ZNF225, SLC41A1, P4HB, H1-3, GLRX, LOC100133583, SOCS2, LAIR1, POLI, AQP3, KLRC3, CRIM1, LOXL1-AS1, SIPA1L2, TNFRSF1A, CORO2A, SCART1, MSS51,
LOC729732, ME1, CD101, TNFRSF17, SPATS2L, TSPAN32, TSIX, TSPOAP1, KIR2DL2, KLRG1, FAM3C, NPVF, POC1B, IGLV2-23, IL26, H1-4, LOC100509635, IGL, CD19, COLQ, IGK, BANK1, HLA-DQB1, BLNK, JCHAIN,
TXK, TTC39B, ZBTB16, ABTB3, ELOVL4, XIST, HEATR9, PRF1, TCL1A, ZNF256, MYH13, ROBO1, DPP4, LOC100507307, LTK, CYAT1, RBL2, CACNA2D4, COL18A1, POFUT4, RAB5B, FOS, RASA4, KRT72, ID2B,
TMPRSS3, APBA3, SMIM43, FCGR3A, FAM30A, MEGF9, IGLV1-36, IL18R1, LOC100507273, ITGA4, LOC100505608, LONRF3, URI1, LOC100508797, MYOM2, ZNF883, FAM85A, MZB1, ZNF585B, CUTALP, FLJ38379, TMEM170B, KIR2DL3, LOC100287024, LINC00926,
RBM26-AS1, TMEM117, CHST2, LOC100507773, SLC14A2, IL23R, PTGER2, CCNG2, NFIL3, LOC100287497, ARL14EP, AGAP1, KIR2DS5, RASSF2, MAF, INTS6, DLG5, SLC35E2A, TNIP3, POU2AF1, IGHD, UBASH3A, ABHD15, LOC100288693, IL12RB2,
RUBCNL, FEZ1, LCP1, LOC100288939, COL5A1, ARHGAP12, LOC643733, KIR2DL5A, IKZF2, BIN1, LOC100506245, LOC100289090, CCL20, TTC9, SIPA1L1, KBTBD7, CTSW, AMFR, EML6, LST1, IGHV1-69, ANKRD17, DNAJC10, ADAM10, FKBP1B,
FIG4, ID1, ADAM12, KLRB1, ZNF559, FAM117A, KIR3DS1, KIR2DL4, P2RY14, SCRN1, KIR2DL1, KIR2DS2, ATP10D, CDC16, ZNF600, EIF3CL, TSPAN13, KIR2DS1, UBTD2, DZIP3, IGKV3D-15, LOC652493, ZNF782, PLPP2, IGLJ3,
HPGD, ATP6V0E2, LHX4-AS1, TLE1, CCR5, NRROS, EBF1, SPRY2, JAKMIP2, CD96, KIT, BLK, PAX5, RASSF5, CERK, SLAMF1, MIR646HG, STX18-AS1, LGALS3BP, NCR3, RYR1, GPRASP1, SGK1, LRRC37A4P, B4GALT5,
NOG, KLRC1, RBM24, HLA-DRB4, SCAI, CEP78, SH2D1B, TRBV24-1, FAM43A, KIR3DL3, JAML, TBC1D3H, MICA, ABCA1, STXBP5, LOC101927722, PLEKHA7, FAM13A-AS1, IGKV1-5, SAMD9L, IGLV2-11, NINL, CEBPD, SPRY1, PSPH,
RORC, PTH2R, LY75, CXCR6, LIPC, IGLV6-57, GTF3C1, TARP, PTGDR, GSAP, ABAT, IGLL3P, CA2, KRT73, IGKV4-1, LOC100510224, RAD54B, GPRASP2, TBC1D31, DUSP1, FCRL1, ALDH8A1, TSPAN15, KAT2B, PRKXP1,
MGC24103, CYP2J2, IFNGR1, A2M-AS1, MAN1A1, HACD2, TRDV3, KIF5C, LATS2, ZNF177, IGHG2, PIK3AP1, KIR3DL1, IGHV3-23, KIR2DS3, PHACTR2, CXXC5, IGKV1OR2-108, IARS2, TXNDC5, TNFRSF25, TKTL1, LOC100509764, LOC100506589, CYP2E1,
IL18RAP, VCAM1, KLRC4, LOC441528, CATSPER3, CCR6, TANC1, SCAPER, SPON1, RBPMS2, TYROBP

Study: GSE49954
